# BRD-K76401790_JNK-IN-5A_HCC515_24_h_3.33_um

Organism: Homo sapiens
Source: Harmonizome dataset LINCS L1000 CMAP Signatures of Differentially Expressed Genes for Small Molecules
Set type: small molecule perturbation
Association: gene-small molecule associations by differential expression of gene following small molecule perturbation
Measurement: gene expression by L1000 assay

Increased expression (55):
- 1060P11.3
- ACTG2 (actin gamma 2, smooth muscle)
- APOD (apolipoprotein D)
- AQP1 (aquaporin 1 (Colton blood group))
- AREG (amphiregulin)
- ASPM (assembly factor for spindle microtubules)
- AURKA (aurora kinase A)
- AZGP1 (alpha-2-glycoprotein 1, zinc-binding)
- C6orf62 (chromosome 6 open reading frame 62)
- CAV1 (caveolin 1)
- CAV2 (caveolin 2)
- CCNA2 (cyclin A2)
- CCNB2 (cyclin B2)
- CDA (cytidine deaminase)
- CDC20 (cell division cycle 20)
- CDH1 (cadherin 1)
- CLTB (clathrin light chain B)
- CRIP2 (cysteine rich protein 2)
- CSRP1 (cysteine and glycine rich protein 1)
- CUX2 (cut like homeobox 2)
- CXCL12 (C-X-C motif chemokine ligand 12)
- DDX17 (DEAD-box helicase 17)
- DKK3 (dickkopf Wnt signaling pathway inhibitor 3)
- FKBP5 (FKBP prolyl isomerase 5)
- FOSL1 (FOS like 1, AP-1 transcription factor subunit)
- HEPH (hephaestin)
- HOXB6 (homeobox B6)
- IGF2BP3 (insulin like growth factor 2 mRNA binding protein 3)
- IGFBP6 (insulin like growth factor binding protein 6)
- IGHD (immunoglobulin heavy constant delta)
- IGHM (immunoglobulin heavy constant mu)
- IGKV1-5 (immunoglobulin kappa variable 1-5)
- IGKV4-1 (immunoglobulin kappa variable 4-1)
- IKZF1 (IKAROS family zinc finger 1)
- KIF14 (kinesin family member 14)
- KIF20A (kinesin family member 20A)
- LMO3 (LIM domain only 3)
- MYH11 (myosin heavy chain 11)
- NDC80 (NDC80 kinetochore complex component)
- PBK (PDZ binding kinase)
- PLA2G2A (phospholipase A2 group IIA)
- PLK1 (polo like kinase 1)
- PPP3CA (protein phosphatase 3 catalytic subunit alpha)
- SERPINB6 (serpin family B member 6)
- SMTN (smoothelin)
- SORBS1 (sorbin and SH3 domain containing 1)
- TFPI (tissue factor pathway inhibitor)
- TGFBR2 (transforming growth factor beta receptor 2)
- THBS1 (thrombospondin 1)
- TMT1A (thiol methyltransferase 1A)
- TPM1 (tropomyosin 1)
- TXNIP (thioredoxin interacting protein)
- UBE2S (ubiquitin conjugating enzyme E2 S)
- YKT6 (YKT6 vesicular SNARE protein)
- ZNF185 (zinc finger protein 185 with LIM domain)

Decreased expression (34):
- VAV3 (vav guanine nucleotide exchange factor 3)
- HES1 (hes family bHLH transcription factor 1)
- SLC2A3 (solute carrier family 2 member 3)
- COL3A1 (collagen type III alpha 1 chain)
- SLC75A1 (solute carrier family 75 member 1)
- ELF3 (E74 like ETS transcription factor 3)
- ATP1B1 (ATPase Na+/K+ transporting subunit beta 1)
- PLAAT3 (phospholipase A and acyltransferase 3)
- ATM (ATM serine/threonine kinase)
- NFKBIA (NFKB inhibitor alpha)
- IFITM2 (interferon induced transmembrane protein 2)
- ASNS (asparagine synthetase (glutamine-hydrolyzing))
- MAP4K4 (mitogen-activated protein kinase kinase kinase kinase 4)
- KRT19 (keratin 19)
- NUPR1 (nuclear protein 1, transcriptional regulator)
- ATF3 (activating transcription factor 3)
- LCN2 (lipocalin 2)
- ZNF652 (zinc finger protein 652)
- TNFAIP3 (TNF alpha induced protein 3)
- CFB (complement factor B)
- ADGRL2 (adhesion G protein-coupled receptor L2)
- TPD52L1 (TPD52 like 1)
- MX1 (MX dynamin like GTPase 1)
- GJA1 (gap junction protein alpha 1)
- ALDH3A2 (aldehyde dehydrogenase 3 family member A2)
- SLC16A1 (solute carrier family 16 member 1)
- CSTA (cystatin A)
- CCL20 (C-C motif chemokine ligand 20)
- IFITM3 (interferon induced transmembrane protein 3)
- MYC (MYC proto-oncogene, bHLH transcription factor)
- GATA6 (GATA binding protein 6)
- TACSTD2 (tumor associated calcium signal transducer 2)
- HBB (hemoglobin subunit beta)
- IFITM1 (interferon induced transmembrane protein 1)
